Set: Bestatin (hydrochloride)_CFPAC-1
Species: Homo sapiens
Database: Harmonizome dataset Tahoe Therapeutics Tahoe 100M Perturbation Atlas
Description: Bestatin (hydrochloride) perturbation in CFPAC-1 cell line (Tahoe Therapeutics)
Set type: drug perturbation
Association: gene-drug perturbation associations by differential expression of gene following drug perturbation
Measurement: gene expression by RNA-seq

Increased expression (100):
HSP90AB1 TGM2 APLP2 PKM MYH9 POTEF SMAD3 EFNA5 SAMD4A MCL1 APP TNIP1 DOCK5 CEMIP SYNE2 ASPH PFKFB3 MAML2 ARHGAP26 NPM1 PPP1R15A GPRC5A RAD51B IMMP2L NRG3
HSP90AA1 B2M PDE4D HNRNPA1 SERPINA1 PCBP2 IGFBP3 EGR1 SLC5A3 MX1 ZBTB20 KRT19 TPM3 FNDC3B ITGA6 CDCP1 TXNRD1 ZFP36L1 ATXN1 PRELID2 STS EHBP1 PLEC PHLDA1 VEGFA
BCAT1 FUT8 HIVEP2 C3 TMTC2 MUC4 ITGA3 NFKBIA MRPS6 ST8SIA6 KYNU ESYT2 STAT3 AGAP1 NDRG1 TAPBP NCOR2 HDAC9 HNRNPA2B1 GBE1 IGF1R MUC16 CP SKIL CYP24A1
FOSL1 QSOX1 JUP DSCAM SEPTIN9 NFE2L1 CMIP IRAK3 EXOC4 ACTN4 ITGB3 FOS HMGCS1 SOD2 SCD NOTCH2 DPYD DNAJC5 ANXA4 ACSL3 HDGF PRKAR1A TINAGL1 FTH1 PROM1

Decreased expression (100):
HSP90B1, LAMB3, HSPA5, MMP7, TMSB10, GAPDH, TPT1, TSC22D2, EIF1, WSB1, MT2A, AKAP12, ATP1B1, OGA, NPEPPS, TM4SF1, LMO7, KDM5B, ERO1A, DTNA, RAB1A, BZW1, SPAG9, RBPJ, RBM39,
RRBP1, H1-0, ANXA2, ELL2, S100A6, SRP54, FTL, KDM3A, SYNRG, GFPT1, KLF6, LRRFIP1, SMURF1, SEC31A, ANXA1, AKAP9, GNAS, COXFA4L3, KLF5, PRRC2C, UBE2H, CD2AP, PTMA, RIOK3, HLA-B,
MT1X, DSG2, ATP11B, S100A10, HILPDA, MARCHF6, BLZF1, KMT2E, RABGEF1, RAB6A, FHIP1A, TMEM263, UGCG, RPL35A, ISG15, FNBP1L, LASP1, AFF4, IFI16, AHNAK, SEMA3A, VEZT, AHNAK2, MINDY2, GOLGA4,
SEMA4B, SERF2, ERRFI1, CSTB, MAPK8, MCU, ZNF292, CALR, ACTG1, PTTG1IP, SP100, CLINT1, EDN1, MORF4L2, NFAT5, MAP1LC3B, RPS21, RPL37A, YME1L1, RPL34, ERC2, HPCAL1, SOX4, GPBP1, RAB7A
